Organism: Homo sapiens
Source: Harmonizome dataset LINCS L1000 CMAP CRISPR Knockout Consensus Signatures
Set type: gene perturbation
Association: gene-gene associations by differential expression of gene A following perturbation of gene B
Measurement: gene expression by L1000 assay

Increased expression (248):
G0S2, STC2, FABP4, DNAJA3, TM4SF1, GPX3, MT1E, AKR1C2, PPP1R3C, MEF2C, MET, EMP1, ALOX5, PDGFC, BST2, AKR1C1, CHI3L1, PFN2, KRT14, PLIN1, TIMP3, CDKN2A, ADIPOQ, MAOA, IFI44L,
ASNS, CD9, CXCL13, SLC2A6, AKR1C3, VEGFC, KRT17, HSPB6, PLEKHM1, LCP1, GNA11, CTSZ, G6PD, NIT1, RGS4, CSRP3, H1-0, DYNLL1, ID1, ANPEP, KRT19, ELN, TSPAN7, AMOTL2, POSTN,
CXCL9, KRT18, GPX7, TRIB3, MIR22HG, ARG2, GSTM3, FHL1, POLR2D, CTNND1, AHR, NUPR1, CIDEC, PTGS2, LY96, XIC, DRAP1, CHAC1, APOB, S100A8, EHD2, TWIST1, JCHAIN, LPAR6, ITGBL1,
IFI44, MN1, ABLIM3, CXCL10, TES, RB1, TNNT1, C1QA, DIPK1A, PPL, SARS1, ISG15, RIN2, CAMKK2, CKM, ICAM2, PEG10, HSPA1A, CHP1, VSIG4, MYBPC1, MYL1, BANK1, ZNF395, TIMP1,
CD40, ABHD4, SDC4, LMNA, MAGEA3, CRP, ORM1, MMP2, MT1G, CLGN, ARMCX1, IL13RA2, PFKM, DDR2, CPB1, TNNI2, TMSB15A, PHC2, MX1, AKR1B1, LYPD1, IL7R, PAK1IP1, FIS1, NELL1,
CREB1, IFI6, CNN3, SMYD3, SLIT2, AREG, LEP, TFPI, TPSAB1, SPINK1, ABCC4, MT1X, MYL11, DPYD, VWF, CSRP1, DEPP1, MOK, DUSP6, CCND3, FST, EGR1, C4BPA, TRPV2, NPY,
DYNC1LI2, NMU, GOLT1B, POU2AF1, GNG11, IFI30, EFNB2, ADGRF5, EVI2A, ADGRL4, NAV3, LOX, CST3, PLPP3, SNAP29, FGG, PDE2A, KLF9, ACSL4, SIGLEC15, FCGR2B, MYOF, TRIB1, PRR16, ABCC3,
UCHL1, IGFBP1, LGALS3BP, CADM1, ATG101, WARS1, PDLIM4, KCNJ8, TTN, USP13, LRRC17, SPRY1, PSMF1, TGDS, SEMA3C, KRAS, PKIA, NIBAN1, ALG5, TENM3, ZNF148, TSPAN4, CBS, PTN, FAM110B,
IL1B, PCDH17, SNAI2, HLA-DRA, IFI27, FBLN1, ZNF423, MYBPC2, MED28, APOC3, EPS8, PJA1, SERPINB8, LEF1, CLEC3B, ITGAE, RNPS1, MOSPD1, HSPB7, MAGED1, TNNT3, PRKAR2B, GEM, ALB, FOXD1,
SYNE3, ETV5, TNS3, ZBTB16, MT1F, AIM2, SERTAD3, FAM193B, TSPO, ADIRF, MT2A, ARMCX6, SMYD2, RAP2A, ZNF593, FGA, CDK11A, EFEMP1, SLC16A7, ANXA4, CLEC7A, DDIT3, CES1

Decreased expression (250):
MAP7, SLC27A2, RPS4Y1, CRIP1, SLC39A8, FCGBP, EPCAM, SORL1, DEGS1, ABLIM1, TFF1, PCSK1, PTCH1, PEG3, ESRP1, INSM1, FABP7, LEFTY1, ACKR3, CEACAM5, MAP2K6, NVL, CXCL5, GUCY2C, TLCD3A,
RNASET2, DDX11, PCNA, AQP3, LITAF, SH3YL1, SELENOP, ASRGL1, PDZK1IP1, ERMP1, GPM6A, S100A7, NEBL, FA2H, WFDC1, CALML5, CXADR, GALNT12, FNBP1, KLK6, METRN, RARRES1, SLC5A6, RASSF2, CALB1,
ADAM28, SCNN1A, CACNB2, MMP12, ACTA2, CLDN8, SCGB2A1, TCIM, LBH, ALDH5A1, COL18A1, RAB25, CXCL12, AHNAK2, SPAG1, LXN, FZD5, HEPH, MYRF, GCH1, MATN2, MAP3K5, EIF5A, MUC2, SCGB1D2,
GREB1, PRR5L, RUNX3, HOPX, GNA14, ATP8B4, HSD11B2, IL20RA, MAN1C1, INAVA, ZDHHC11, OSR2, CASP2, LORICRIN, CALD1, SLC4A4, CST7, UNG, TRPM4, BPHL, TGFBR3, NOX1, DNAJC12, CAMK2N1, BCL11B,
BLTP2, FYB1, CNR1, PERP, PRUNE2, NPIPB3, KLHDC8A, MPO, SYNE2, TMBIM6, RFC2, STK10, MEN1, GOLGA8H, EMX2, BBOX1, PEBP1, DHCR7, PLEKHS1, BCLAF1, IVNS1ABP, PAK1, EHF, PLK1, CEMIP,
NEFH, CXCL3, TOX3, CCND2, RET, FOXL2, PDCD4, PODXL, RPS6KA1, PBX3, NRN1, AOC1, OLFM1, MYO5C, DIRAS3, ECPAS, EEIG1, SNAP25, LGR5, GMDS, IKZF1, PCYOX1, COBL, TFCP2L1, SPARC,
CASP7, OLFM4, MFSD6, TMEM63A, FUT3, PMP2, TFF3, PADI2, PTK6, B4GALT4, SERINC5, TUBB2A, PTPRN2, FGFR1, CDH1, PAQR6, LYN, LIG1, CELSR1, PKP2, FILIP1L, SOSTDC1, F2RL1, ATP2C2, TCN1,
CPOX, NKG7, SEMA4D, RAI14, KBTBD11, SORD, PWP1, DACH1, SHTN1, PACSIN3, CLCA1, EIF2S3, ERAP2, COL21A1, EPPK1, PPM1H, SATB2, HSPA2, MMP3, PLCL2, KLF6, PLPP2, CARMIL1, AK4, AMACR,
NUP62CL, TSPAN8, COL4A5, SLC22A4, TNFRSF11A, CDSN, FBLN5, CD8A, MFAP3L, RFWD3, CA12, PDZD8, TARBP1, ACOX2, FZD3, PTPRZ1, KLK7, TSPAN1, ENPP2, PRF1, KLK8, CDH17, GAL, SPOCK2, ACSBG1,
FAR2, SERPINB3, CASP10, SPON1, PALLD, VSNL1, COL9A3, KRT2, MSX1, WNT4, AGR2, ATP10B, KCNN2, DDB2, FRAT2, BMP7, LRP4, PATJ, OXA1L, MMP10, BHLHE41, CALML4, ARID4B, EIF3E, IMPA2

Gene list: SCN2B
sodium channel, voltage gated, type II beta subunit.  (NCBI Entrez Gene Database, 6327)
Link: https://ncbi.nlm.nih.gov/gene/6327
